Signature: AMINO ACIDS
Species: Homo sapiens
Database: PTMsigDB
Category: sites that change under a treatment, curated by PhosphoSitePlus

Proteins with sites that go up (3):
- EIF4EBP1 (eukaryotic translation initiation factor 4E binding protein 1): T46 up; T37 up; T70 up; PMID 10942774, 18215133
- RPS6 (ribosomal protein S6): S235 up; S236 up; S240 up; S244 up; PMID 19935711, 19487463, 24081491, 24396066
- RPS6KB1 (ribosomal protein S6 kinase B1): T412 up; PMID 15020250, 15723049, 18570873, 20381137, 19935711, 24396066
